Organism: Homo sapiens
Source: Enrichr library LINCS L1000 Chem Pert
Set type: genes differentially expressed after treatment with a drug or compound
Resource: https://clue.io/

Up-regulated or higher (102):
- ANO10 (anoctamin 10)
- ITGA6 (integrin subunit alpha 6)
- VCAM1 (vascular cell adhesion molecule 1)
- MTMR1 (myotubularin related protein 1)
- ZZEF1 (zinc finger ZZ-type and EF-hand domain containing 1)
- MTERF3 (mitochondrial transcription termination factor 3)
- PEG3 (paternally expressed 3)
- KLHL27 (kelch like family member 27)
- PHGDH (phosphoglycerate dehydrogenase)
- PDIA5 (protein disulfide isomerase family A member 5)
- TRIM13 (tripartite motif containing 13)
- HSP90B1 (heat shock protein 90 beta family member 1)
- CALM3 (calmodulin 3)
- BMP10 (bone morphogenetic protein 10)
- ZP2 (zona pellucida glycoprotein 2)
- CEP68 (centrosomal protein 68)
- DMWD (DM1 locus, WD repeat containing)
- A4GALT (alpha 1,4-galactosyltransferase (P1PK blood group))
- POLR1HASP (POLR1H antisense, pseudogene)
- MELK (maternal embryonic leucine zipper kinase)
- CD44 (CD44 molecule (IN blood group))
- ZRSR2 (zinc finger CCCH-type, RNA binding motif and serine/arginine rich 2)
- KIF18B (kinesin family member 18B)
- DMAC2 (distal membrane arm assembly component 2)
- PAX8 (paired box 8)
- C1orf35 (chromosome 1 open reading frame 35)
- DSN1 (DSN1 component of MIS12 kinetochore complex)
- MBNL1 (muscleblind like splicing regulator 1)
- IGHM (immunoglobulin heavy constant mu)
- EPOR (erythropoietin receptor)
- ZNF84 (zinc finger protein 84)
- NREP (neuronal regeneration related protein)
- GUF1 (GTP binding elongation factor GUF1)
- RAB11B (RAB11B, member RAS oncogene family)
- MLNR (motilin receptor)
- DDX19A (DEAD-box helicase 19A)
- MIA2 (MIA SH3 domain ER export factor 2)
- ADH5 (alcohol dehydrogenase 5 (class III), chi polypeptide)
- CAT (catalase)
- CCND2 (cyclin D2)
- ARL6IP1 (ARL6 interacting reticulophagy regulator 1)
- DVL1 (dishevelled segment polarity protein 1)
- NUSAP1 (nucleolar and spindle associated protein 1)
- ABCB6 (ATP binding cassette subfamily B member 6 (LAN blood group))
- JUN (Jun proto-oncogene, AP-1 transcription factor subunit)
- PPCDC (phosphopantothenoylcysteine decarboxylase)
- ERG (ETS transcription factor ERG)
- CLDN15 (claudin 15)
- GJB3 (gap junction protein beta 3)
- PCM1 (pericentriolar material 1)
- ALDH18A1 (aldehyde dehydrogenase 18 family member A1)
- NR0B2 (nuclear receptor subfamily 0 group B member 2)
- PTK2B (protein tyrosine kinase 2 beta)
- ERAL1 (Era like 12S mitochondrial rRNA chaperone 1)
- REG1CP (regenerating family member 1 gamma, pseudogene)
- NABP2 (nucleic acid binding protein 2)
- CEP104 (centrosomal protein 104)
- FOXC2 (forkhead box C2)
- PLA2G2E (phospholipase A2 group IIE)
- ORC1 (origin recognition complex subunit 1)
- PDCL (phosducin like)
- LAMA2 (laminin subunit alpha 2)
- OTOF (otoferlin)
- WASHC3 (WASH complex subunit 3)
- CLPP (caseinolytic mitochondrial matrix peptidase proteolytic subunit)
- ITGA5 (integrin subunit alpha 5)
- CCL25 (C-C motif chemokine ligand 25)
- DNAJC24 (DnaJ heat shock protein family (Hsp40) member C24)
- WNT7A (Wnt family member 7A)
- ADAMTS8 (ADAM metallopeptidase with thrombospondin type 1 motif 8)
- ZNRF4 (zinc and ring finger 4)
- MMP1 (matrix metallopeptidase 1)
- ENSA (endosulfine alpha)
- RGS9 (regulator of G protein signaling 9)
- HSPH1 (heat shock protein family H (Hsp110) member 1)
- CAPRIN1 (cell cycle associated protein 1)
- EDA (ectodysplasin A)
- ITGB6 (integrin subunit beta 6)
- HNF4G (hepatocyte nuclear factor 4 gamma)
- CLCNKB (chloride voltage-gated channel Kb)
- CYP51A1 (cytochrome P450 family 51 subfamily A member 1)
- IPPK (inositol-pentakisphosphate 2-kinase)
- CTAGE1 (cutaneous T cell lymphoma-associated antigen 1)
- WSB2 (WD repeat and SOCS box containing 2)
- ARIH1 (ariadne RBR E3 ubiquitin protein ligase 1)
- ZNF586 (zinc finger protein 586)
- ZZZ3 (zinc finger ZZ-type containing 3)
- DDX31 (DEAD-box helicase 31)
- CLU (clusterin)
- APBA1 (amyloid beta precursor protein binding family A member 1)
- HOMER2 (homer scaffold protein 2)
- RBMS1 (RNA binding motif single stranded interacting protein 1)
- ZNF839 (zinc finger protein 839)
- CSF2RA (colony stimulating factor 2 receptor subunit alpha)
- DICER1 (dicer 1, ribonuclease III)
- SLC14A2 (solute carrier family 14 member 2)
- CD93 (CD93 molecule)
- CACNB2 (calcium voltage-gated channel auxiliary subunit beta 2)
- CPN2 (carboxypeptidase N subunit 2)
- ASMTL-AS1 (ASMTL antisense RNA 1)
- CD80 (CD80 molecule)
- IPO7 (importin 7)

Down-regulated or lower (110):
AAK1 ABCE1 ABCG1 ACHE AHCYL2 AICDA AKT3 ALDH3B1 AMBN APEX1 AQP1 ARHGAP22 ARHGAP25 ARHGAP33 ARHGAP35 ASAP3 ASS1 ATF6 ATXN7L1 B3GALT1 BABAM2 BCAT2 BCL2L1 BNC2 CACYBP
CALCB CARTPT CCR2 CDC14B CDC25B CDKN1C CDKN2A CENPS CLN3 CNDP2 COG2 COG7 COL9A2 COPB2 CRBN CREB1 CRYBB1 CSGALNACT2 CSNK2A1 CSPG4 CTSD CUL9 CYLD CYP3A43 CYP7B1
DCAF11 DCAF8 DHRS9 DNTTIP2 DSP DTNB DUSP3 ELK4 ERG28 ESR1 EXO5 FERMT2 FFAR2 FH FKBP4 GDPD5 GNG11 GRM1 H2BC12 H4C4 HBB HDLBP HES1 HLA-DRA HOXD10
HSD17B12 ICAM3 IFRD2 IQGAP1 KDSR KIF14 KRT31 LPGAT1 MYLK NAV2 NOSIP PGCKA1 PGM1 PIK3R4 PLPP1 PLXNA1 PPIA PPIB PPID PTK2 PTPN13 PUM2 RAB21 RAI14 RFX5
RIPPLY3 SLC22A1 SLC38A6 SRC TMEM230 TMEM267 TP53BP1 TWF2 ZNF821 ZNF862

Gene set: CPC006 NCIH1694 6H-curcumin-48.0
